Gene list: Azithromycin (hydrate)_NCI-H2347
Species: Homo sapiens
Database: Harmonizome dataset Tahoe Therapeutics Tahoe 100M Perturbation Atlas
Description: Azithromycin (hydrate) perturbation in NCI-H2347 cell line (Tahoe Therapeutics)
Set type: drug perturbation
Association: gene-drug perturbation associations by differential expression of gene following drug perturbation
Measurement: gene expression by RNA-seq

Increased expression (100):
ITGA2, HSP90AA1, FTL, DSPP, MSN, HSP90AB1, TXNIP, RPS6, MT2A, VEGFA, KTN1, IFI27, HSP90B1, RNF145, HNRNPU, NR3C1, RBM25, PNN, EIF5B, MAP4K5, IFIT2, IGFBP3, RPS2, ZFP36L1, RPS8,
RPS12, RPL21, HNRNPM, DSG2, DDX24, HMGA1, VMP1, PCM1, BRD2, PRRC2C, RPLP2, IFIT3, DHX36, PABPC1, SET, NPM1, NALF1, UGCG, RIOK3, PPARG, ANXA5, IMMP2L, DST, ATP2B4, CD44,
RNF19A, PDE4D, USP6NL, TMF1, PPP1R15A, AKAP12, SLK, PABPN1, RPS19, EIF3A, NFAT5, OPTN, SEPTIN7, TPM3, SUPT16H, CTNNB1, LUC7L3, PPFIBP1, TMA7, HMGN2, FOSL1, GPX4, EGLN1, FOXP1, EZR,
DSTN, LOC102724023, NHS, MKI67, ETS1, PCBP2, RPL8, MARCKS, CCT5, SCAF11, KPNA4, MIER1, UBA6, NUCKS1, SRRM1, RPS29, HSPD1, MAP4K3, KIF2A, LAMB3, NFKB1, CARMIL1, SNX9, SON, ERC2

Decreased expression (100):
LPP, FN1, FNDC3B, LIMCH1, SAMD4A, TMSB10, GRB10, TMSB4X, UBC, ASPH, EXT1, EFNA5, PTMA, LDHA, ACTG1, NAV2, GAPDH, VCL, GNAS, ANXA2, PGK1, PDLIM5, FUT8, ARF1, MBOAT2,
HSPA5, SLC5A3, TPT1, MYO6, KDM3A, FNIP1, AP3B1, MICAL3, CCND1, LOC112694756, SEC31A, PLEC, OSBPL3, FBXO34, GBE1, RAD21, RPL35A, COPA, S100A6, RPL34, F3, MYH9, RPS24, ABTB2, KRT8,
AHNAK, ATP1B1, CALU, GFPT1, CANX, SCD, CD109, ITCH, EPCAM, PJA2, CDC50A, MCU, TTC3, YWHAZ, HDLBP, ERRFI1, ZFAND3, ZSWIM6, MYO1E, APP, ERO1A, MARCHF6, RPL4, CD2AP, LAMC2,
RBPJ, RCOR1, ARF4, HLA-E, TMEM263, CNOT2, NPEPPS, ARHGAP5, NDRG1, CERT1, SEMA4B, LMO7, STRN3, PKM, TRIO, GNB1, NF1, ADAM9, CRABP2, TPM4, KMT2C, COPB2, MSI2, ATP11A, PLAU
